Organism: Homo sapiens
Source: Enrichr library LINCS L1000 Chem Pert
Set type: genes differentially expressed after treatment with a drug or compound
Resource: https://clue.io/

Up-regulated or higher (135):
ABCC5, ABHD4, ACKR3, ADAM10, ADI1, AFF1, AKAP9, APOD, ATP1B1, ATP9A, BAZ2B, BBX, BNIP3L, BTN3A2, BTN3A3, C1QA, C1QB, CALCOCO1, CAMK2N1, CCDC28A, CCL5, CCN2, CCNG1, CCNG2, CD163,
CD46, CDH1, CDH3, CDK19, CGA, COBL, COL1A1, COL3A1, COL4A5, CPD, CRYZ, CXCR4, CYFIP2, DAB2, DDIT4, DNAJB9, EFCAB14, EGFL6, EHF, EIF4B, ELF5, ENO2, ERBB2, FAM13A, FEM1B,
FOXJ3, FOXO4, FXR1, GABARAPL1, GATA2, GLRX, GLUL, GOLGB1, GOLPH3L, GPNMB, HBP1, HEY1, HLA-E, HMGCR, HOXA5, HSBP1, HSP90B1, HSPA1A, HSPA4L, HSPA6, HSPD1, HSPH1, IFI16, IGFBP3, INSIG2,
IRS2, KDM3A, KLHDC10, KLHL24, LPIN2, MAGEA3, MAOA, MBOAT7, ME1, MKRN1, MLLT11, MXI1, NDRG1, NPTX2, NUCB2, OSER1, P4HA1, P4HA2, PAN2, PBXIP1, PDCD4, PERP, PFKM, PHF8, PIK3IP1,
PIK3R3, PIR, PNRC1, QPRT, RAB17, RAB9A, RARRES1, RNASE1, RND3, SAT1, SCGB1A1, SDCBP, SF3B1, SGK1, SKAP2, SLC11A2, SLC38A2, SNHG32, ST13, STC1, STOM, SULT1A1, TBL1X, TCIM, TFPI,
TMBIM6, TNFSF10, TSPAN1, TXNIP, UBXN7, USP3, VGLL4, WFDC2, WIPI1, YPEL5

Down-regulated or lower (114):
LOXL1 KLF4 EGR3 F2RL1 AIMP2 JAG1 TUBG1 CXCL14 LAGE3 RPIA NOLC1 CENPU MYH11 DNMT3B PDSS1 TAGLN PAQR4 MYBL2 DHFR DCTPP1 MYC RANBP1 GINS2 OAT MRPL12
SERPINA1 HNRNPAB PHLDA1 KRT6B SRSF7 MCM6 TMEM109 GINS1 PNP BRCA1 POLE2 UBE2E3 PRR7 ANXA5 TLCD3A ODC1 GART NME1 CLTB CCNE2 CD200 FEN1 THBS1 RUFY3 ID1
IPO4 MCM3 PCNA C1orf116 MCM5 SERPINE2 POLR1G TUBA4A CBR3 SFN GJA1 DLC1 CDCA4 PXMP2 FABP5 UPP1 DACT1 RRS1 DSCC1 S100A9 TIMM8B LSM7 FCN1 S100A8 CCDC85B
SLC5A6 RXYLT1 TIPIN DDX21 PYCR1 FHL1 PPA1 RBBP8 MCM10 KANK1 MPO SIGMAR1 CCND1 BOP1 PAK1IP1 NOP56 EREG MCM2 MRTO4 TIAM1 PRIM1 EXOSC2 JPT1 SNRNP25 MRPL15
PAFAH1B3 TYRP1 TUBB2A CDC6 NOP16 SRM EIF4EBP1 CDC25A EFS MELK GARS1 MCM4 EMP1 DTL

Set: LJP006 MCF7 24H-geldanamycin-1.11
